Set: BRD-U51024685_HG-6-64-01_A375_24_h_0.04_um
Species: Homo sapiens
Database: Harmonizome dataset LINCS L1000 CMAP Signatures of Differentially Expressed Genes for Small Molecules
Set type: small molecule perturbation
Association: gene-small molecule associations by differential expression of gene following small molecule perturbation
Measurement: gene expression by L1000 assay

Increased expression (120):
CHAC1, GOLGA8H, CEBPB, EPRS1, SULT1A1, PLAAT3, ANXA4, SLC38A1, NRCAM, MSRB2, CTSA, ARL6IP5, PDGFD, CYFIP2, ASS1, IGFBP6, SEL1L3, PBXIP1, AGR2, VAT1, PYCARD, MVP, OGT, S100A11, IGHM,
PCK2, GARS1, NUPR1, SULF1, PROM1, MEF2C, CTH, 1060P11.3, CASP1, GFPT1, ALDH2, DDIT3, ANK2, SELENBP1, MINDY1, CTSK, CCPG1, LGR5, PAM, DCLK1, ALDH1A1, RETREG1, THBS2, HERPUD1, ASNS,
SLC67A1, GRB10, TRIM2, ITPR2, SPP1, COL14A1, MTSS1, ASPN, GREM1, TPP1, TSC22D3, AARS1, WARS1, C1S, PRUNE2, MAGED1, CEBPG, CFD, MAGED2, CRISP3, CARS1, PRKAR1A, ANKMY2, LXN, MAP1B,
C1RL, EPHX1, PIK3C2B, NFE2L1, PYCR1, NEAT1, TOX3, C1R, PSAT1, DAB2, PLAAT4, SARS1, PBX1, ORAI3, TPD52L1, BGN, YARS1, EAPP, DCN, ADGRG2, CD163, NIBAN1, ESYT1, MXRA5, TNFSF10,
FCGBP, VCAN, TRIB3, SHMT2, DEPTOR, GPNMB, ST6GALNAC2, SLC3A2, SLC7A11, ATF4, PDGFRL, WIPI1, MARS1, XPOT, HMOX1, MGP, ARHGEF2, LY96, LUM, PHGDH

Decreased expression (97):
- AK4 (adenylate kinase 4)
- ALDH1A3 (aldehyde dehydrogenase 1 family member A3)
- ALOX15B (arachidonate 15-lipoxygenase type B)
- ANPEP (alanyl aminopeptidase, membrane)
- ASF1B (anti-silencing function 1B histone chaperone)
- ATAD2 (ATPase family AAA domain containing 2)
- AURKA (aurora kinase A)
- B4GALT5 (beta-1,4-galactosyltransferase 5)
- BIRC5 (baculoviral IAP repeat containing 5)
- CCNA2 (cyclin A2)
- CCND1 (cyclin D1)
- CCNE2 (cyclin E2)
- CDC25A (cell division cycle 25A)
- CDC42 (cell division cycle 42)
- CDC45 (cell division cycle 45)
- CDC6 (cell division cycle 6)
- CDCA4 (cell division cycle associated 4)
- CENPU (centromere protein U)
- COL4A2 (collagen type IV alpha 2 chain)
- CTNNAL1 (catenin alpha like 1)
- CTSV (cathepsin V)
- CYTL1 (cytokine like 1)
- DHRS2 (dehydrogenase/reductase 2)
- DKK1 (dickkopf Wnt signaling pathway inhibitor 1)
- DNAJC9 (DnaJ heat shock protein family (Hsp40) member C9)
- DSCC1 (DNA replication and sister chromatid cohesion 1)
- DTL (denticleless E3 ubiquitin protein ligase adapter)
- ELK3 (ETS transcription factor ELK3)
- ENC1 (ectodermal-neural cortex 1)
- F3 (coagulation factor III, tissue factor)
- FABP5 (fatty acid binding protein 5)
- FEN1 (flap structure-specific endonuclease 1)
- FOSL1 (FOS like 1, AP-1 transcription factor subunit)
- GAL (galanin and GMAP prepropeptide)
- GEM (GTP binding protein overexpressed in skeletal muscle)
- GINS1 (GINS complex subunit 1)
- GINS2 (GINS complex subunit 2)
- GJA1 (gap junction protein alpha 1)
- HELLS (helicase, lymphoid specific)
- HPRT1 (hypoxanthine phosphoribosyltransferase 1)
- HSPA8 (heat shock protein family A (Hsp70) member 8)
- IER3 (immediate early response 3)
- KIF18B (kinesin family member 18B)
- KLK10 (kallikrein related peptidase 10)
- KLK7 (kallikrein related peptidase 7)
- KRT14 (keratin 14)
- KRT17 (keratin 17)
- KRT5 (keratin 5)
- MAFF (MAF bZIP transcription factor F)
- MCM10 (minichromosome maintenance 10 replication initiation factor)
- MCM2 (minichromosome maintenance complex component 2)
- MCM4 (minichromosome maintenance complex component 4)
- MCM5 (minichromosome maintenance complex component 5)
- MCM7 (minichromosome maintenance complex component 7)
- MOK (MOK protein kinase)
- MYBL2 (MYB proto-oncogene like 2)
- NCAPD3 (non-SMC condensin II complex subunit D3)
- NUP155 (nucleoporin 155)
- PAICS (phosphoribosylaminoimidazole carboxylase and phosphoribosylaminoimidazolesuccinocarboxamide synthase)
- PAK1IP1 (PAK1 interacting protein 1)
- PBK (PDZ binding kinase)
- PGAM1 (phosphoglycerate mutase 1)
- PGC (progastricsin)
- PI3 (peptidase inhibitor 3)
- PNP (purine nucleoside phosphorylase)
- POLE2 (DNA polymerase epsilon 2, accessory subunit)
- PRPF4 (pre-mRNA splicing tri-snRNP complex factor PRPF4)
- RANBP1 (RAN binding protein 1)
- RFC3 (replication factor C subunit 3)
- RGS2 (regulator of G protein signaling 2)
- RPIA (ribose 5-phosphate isomerase A)
- RRM2 (ribonucleotide reductase regulatory subunit M2)
- S100A2 (S100 calcium binding protein A2)
- S100A9 (S100 calcium binding protein A9)
- SCML1 (Scm polycomb group protein like 1)
- SDC4 (syndecan 4)
- SERHL2 (serine hydrolase like 2)
- SKP2 (S-phase kinase associated protein 2)
- SLC16A3 (solute carrier family 16 member 3)
- SLC20A1 (solute carrier family 20 member 1)
- SLCO4A1 (solute carrier organic anion transporter family member 4A1)
- SNRPG (small nuclear ribonucleoprotein polypeptide G)
- SOX9 (SRY-box transcription factor 9)
- SPRR3 (small proline rich protein 3)
- SRSF7 (serine and arginine rich splicing factor 7)
- STK10 (serine/threonine kinase 10)
- TEX30 (testis expressed 30)
- TFAP2B (transcription factor AP-2 beta)
- TFRC (transferrin receptor)
- TGFA (transforming growth factor alpha)
- TM4SF1 (transmembrane 4 L six family member 1)
- TMPO (thymopoietin)
- TRIP13 (thyroid hormone receptor interactor 13)
- TUBB (tubulin beta class I)
- TUBB4B (tubulin beta 4B class IVb)
- UGCG (UDP-glucose ceramide glucosyltransferase)
- VRK1 (VRK serine/threonine kinase 1)
